S-Adenosyl-L-methionine (disulfate tosylate)_SW 1271
Homo sapiens, Harmonizome dataset Tahoe Therapeutics Tahoe 100M Perturbation Atlas

S-Adenosyl-L-methionine (disulfate tosylate) perturbation in SW 1271 cell line (Tahoe Therapeutics)

Set type: drug perturbation
Association: gene-drug perturbation associations by differential expression of gene following drug perturbation
Measurement: gene expression by RNA-seq

Increased expression (100):
- HSP90AA1 (heat shock protein 90 alpha family class A member 1)
- SMYD3 (SET and MYND domain containing 3)
- ZSWIM6 (zinc finger SWIM-type containing 6)
- PDE4D (phosphodiesterase 4D)
- PPP6R3 (protein phosphatase 6 regulatory subunit 3)
- DST (dystonin)
- SMAD3 (SMAD family member 3)
- HIVEP2 (HIVEP zinc finger 2)
- PALM2AKAP2 (PALM2 and AKAP2 fusion)
- TAF1D (TATA-box binding protein associated factor, RNA polymerase I subunit D)
- CPNE1 (copine 1)
- ATM (ATM serine/threonine kinase)
- NFAT5 (nuclear factor of activated T cells 5)
- BRD2 (bromodomain containing 2)
- INTS6 (integrator complex subunit 6)
- TPX2 (TPX2 microtubule nucleation factor)
- PHC3 (polyhomeotic homolog 3)
- CRIM1 (cysteine rich transmembrane BMP regulator 1)
- HSPA8 (heat shock protein family A (Hsp70) member 8)
- SMURF2 (SMAD specific E3 ubiquitin protein ligase 2)
- DDX5 (DEAD-box helicase 5)
- CALU (calumenin)
- MYH9 (myosin heavy chain 9)
- UBE2H (ubiquitin conjugating enzyme E2 H)
- EEF1A1 (eukaryotic translation elongation factor 1 alpha 1)
- SQSTM1 (sequestosome 1)
- SPTAN1 (spectrin alpha, non-erythrocytic 1)
- FLNA (filamin A)
- HNRNPA2B1 (heterogeneous nuclear ribonucleoprotein A2/B1)
- TOP2A (DNA topoisomerase II alpha)
- OGA (O-GlcNAcase)
- CENPF (centromere protein F)
- AGAP1 (ArfGAP with GTPase domain, ankyrin repeat and PH domain 1)
- HNRNPH1 (heterogeneous nuclear ribonucleoprotein H1)
- ACSL3 (acyl-CoA synthetase long chain family member 3)
- PLEC (plectin)
- KIF5B (kinesin family member 5B)
- CTNNAL1 (catenin alpha like 1)
- NPM1 (nucleophosmin 1)
- BICD1 (BICD cargo adaptor 1)
- TLE4 (TLE family member 4, transcriptional corepressor)
- GBE1 (1,4-alpha-glucan branching enzyme 1)
- PSME4 (proteasome activator subunit 4)
- DYNC1H1 (dynein cytoplasmic 1 heavy chain 1)
- HNRNPU (heterogeneous nuclear ribonucleoprotein U)
- DCBLD2 (discoidin, CUB and LCCL domain containing 2)
- DNAJC5 (DnaJ heat shock protein family (Hsp40) member C5)
- YAP1 (Yes1 associated transcriptional regulator)
- SPTBN1 (spectrin beta, non-erythrocytic 1)
- PUM2 (pumilio RNA binding family member 2)
- HSP90B1 (heat shock protein 90 beta family member 1)
- RB1CC1 (RB1 inducible coiled-coil 1)
- EIF4G2 (eukaryotic translation initiation factor 4 gamma 2)
- DIAPH1 (diaphanous related formin 1)
- ASAP2 (ArfGAP with SH3 domain, ankyrin repeat and PH domain 2)
- NAV2 (neuron navigator 2)
- ATP2A2 (ATPase sarcoplasmic/endoplasmic reticulum Ca2+ transporting 2)
- RBM39 (RNA binding motif protein 39)
- IFIT2 (interferon induced protein with tetratricopeptide repeats 2)
- BCAS3 (BCAS3 microtubule associated cell migration factor)
- SEPTIN9 (septin 9)
- NKTR (natural killer cell triggering receptor)
- MACF1 (microtubule actin crosslinking factor 1)
- KDM4B (lysine demethylase 4B)
- TXNRD1 (thioredoxin reductase 1)
- DOCK9 (dedicator of cytokinesis 9)
- PMM2 (phosphomannomutase 2)
- IL6ST (interleukin 6 cytokine family signal transducer)
- ABTB2 (ankyrin repeat and BTB domain containing 2)
- ANLN (anillin, actin binding protein)
- CHD1 (chromodomain helicase DNA binding protein 1)
- HERC1 (HECT and RLD domain containing E3 ubiquitin protein ligase family member 1)
- IMMP2L (inner mitochondrial membrane peptidase subunit 2)
- RRBP1 (ribosome binding protein 1)
- DOCK1 (dedicator of cytokinesis 1)
- EHMT1 (euchromatic histone lysine methyltransferase 1)
- NCKAP1 (NCK associated protein 1)
- MED13L (mediator complex subunit 13L)
- FBXL7 (F-box and leucine rich repeat protein 7)
- CKAP5 (cytoskeleton associated protein 5)
- RUNX1 (RUNX family transcription factor 1)
- SBNO1 (strawberry notch homolog 1)
- EIF5 (eukaryotic translation initiation factor 5)
- TRIM44 (TRIM family member 44)
- SUN1 (Sad1 and UNC84 domain containing 1)
- CEP250 (centrosomal protein 250)
- ELL2 (elongation factor for RNA polymerase II 2)
- ARHGAP5 (Rho GTPase activating protein 5)
- TOM1L2 (target of myb1 like 2 membrane trafficking protein)
- TMCC1 (transmembrane and coiled-coil domain family 1)
- MGAT5 (alpha-1,6-mannosylglycoprotein 6-beta-N-acetylglucosaminyltransferase)
- FBXW11 (F-box and WD repeat domain containing 11)
- PCCA (propionyl-CoA carboxylase subunit alpha)
- PTPN1 (protein tyrosine phosphatase non-receptor type 1)
- PPP1R15A (protein phosphatase 1 regulatory subunit 15A)
- KCNMA1 (potassium calcium-activated channel subfamily M alpha 1)
- SDC4 (syndecan 4)
- LRPPRC (leucine rich pentatricopeptide repeat containing)
- MEMO1 (mediator of cell motility 1)
- GAN (gigaxonin)

Decreased expression (100):
GAPDH, VIM, TMSB10, TPT1, FNDC3B, FTH1, IGFBP3, PTMA, LDHA, MT2A, RPLP1, PLOD2, HILPDA, NDRG1, BASP1, RPL35A, ERO1A, EIF1, IER3, ENO2, SERPINE2, B2M, LOC112694756, HLA-B, ANGPTL4,
S100A9, ZMYND8, FTL, TM4SF1, RPL23, PFN1, P4HA1, ANXA2, SEMA4B, HLA-C, RPS12, BTG1, NR3C1, UBE2E1, RPS6, ERC2, MARCKS, H3-3B, RACK1, LGALS1, BPTF, WSB1, RPS27A, S100A10, OSMR,
MAP1B, RPL32, EGR1, S100A6, CNOT2, SCAF11, RPS8, UACA, RAP1B, PKM, RPL34, RPL37A, RPS14, IFITM3, ANKRD37, PNRC1, PHLDB2, UBE2E2, KTN1, MTDH, SLC25A37, SERPINE1, ZCCHC7, FMN1, RPL26,
TPI1, TPM4, MAP3K5, NT5E, HLA-A, DNER, RPS13, RPL30, PARD3, AKAP13, FAM193A, RAB6A, RAI14, BSG, RPL12, KLHL5, ARPC2, FAM13A, THSD4, YWHAB, CBX3, HSPA5, LARP1, SERBP1, ZNF148
